Organism: Homo sapiens
Source: Harmonizome dataset NIBR DRUG-seq U2OS MoA Box Gene Expression Profiles
Set type: drug perturbation
Association: gene-drug perturbation associations by differential expression of gene following drug perturbation
Measurement: gene expression by RNA-seq

Increased expression (3):
- ARHGEF39 (Rho guanine nucleotide exchange factor 39)
- MCM4 (minichromosome maintenance complex component 4)
- TRIM56 (tripartite motif containing 56)

Decreased expression (1):
HIF1AN

Gene list: CA-88-FC74_0.01uM
Dose=0.01uM, Pyrrolo[2,3-d]pyrimidine derivative 9, CDK4 Inhibitors targeting CDK4 (Novartis, 44818950)
Link: https://pubchem.ncbi.nlm.nih.gov/compound/44818950
